Organism: Homo sapiens
Source: Harmonizome dataset LINCS L1000 CMAP Signatures of Differentially Expressed Genes for Small Molecules
Set type: small molecule perturbation
Association: gene-small molecule associations by differential expression of gene following small molecule perturbation
Measurement: gene expression by L1000 assay

Increased expression (22):
- HMOX1 (heme oxygenase 1)
- RHOB (ras homolog family member B)
- CFD (complement factor D)
- INSIG1 (insulin induced gene 1)
- MGP (matrix Gla protein)
- ARHGEF2 (Rho/Rac guanine nucleotide exchange factor 2)
- SQLE (squalene epoxidase)
- AHNAK2 (AHNAK nucleoprotein 2)
- CDKN1A (cyclin dependent kinase inhibitor 1A)
- SCD (stearoyl-CoA desaturase)
- 1060P11.3
- LMO3 (LIM domain only 3)
- AGR2 (anterior gradient 2, protein disulphide isomerase family member)
- FADS1 (fatty acid desaturase 1)
- LDLR (low density lipoprotein receptor)
- STK26 (serine/threonine kinase 26)
- DDIT4 (DNA damage inducible transcript 4)
- DAPK1 (death associated protein kinase 1)
- CHRDL1 (chordin like 1)
- AQP3 (aquaporin 3 (Gill blood group))
- OPN3 (opsin 3)
- FGFR3 (fibroblast growth factor receptor 3)

Decreased expression (13):
- ADAMTS5 (ADAM metallopeptidase with thrombospondin type 1 motif 5)
- CA2 (carbonic anhydrase 2)
- CPE (carboxypeptidase E)
- CXCL9 (C-X-C motif chemokine ligand 9)
- DHRS2 (dehydrogenase/reductase 2)
- DST (dystonin)
- ENPP2 (ectonucleotide pyrophosphatase/phosphodiesterase 2)
- HOXA10 (homeobox A10)
- MMP9 (matrix metallopeptidase 9)
- NFKBIA (NFKB inhibitor alpha)
- PDZK1 (PDZ domain containing 1)
- SERPINA1 (serpin family A member 1)
- TOMM70 (translocase of outer mitochondrial membrane 70)

Set: BRD-K00007652_-666_PC3_6.0_h_10.0_um
